# MOSPD3

Organism: Homo sapiens
Source: Harmonizome dataset CM4AI KOLF21J CRISPRi Gene Perturbation Atlas
Set type: gene perturbation
Association: gene-gene perturbation associations by differential expression of gene A following perturbation of gene B
Measurement: gene expression by RNA-seq

motile sperm domain containing 3 (NCBI Entrez Gene Database, 64598)

Increased expression (214):
PCDHA3, MUC1, RAX, SLC35G6, NCF4, NCF1, TBX18, CCL5, GJB5, NANOS3, CYP2A13, NR1H4, ELAVL4, DDX43, ZNF98, SLC22A16, COL19A1, NTRK2, SIX3, CHADL, MUC5B, KCNJ1, C6orf58, DPPA3, SPINK14,
LBX2, OR4D9, GRP, ETV2, CSNK2A3, THEMIS, MEIKIN, LRRC10B, MS4A14, OLFM4, TUBB8, RSPO1, SSTR5, MFAP5, GPR20, NRROS, NLRP10, SLC22A7, PCDHB12, LOC124900192, FKBP6, LTB4R2, FMOD, MLN, LMNTD1,
TMPRSS7, WDR64, ASB9, FDXACB1, TMEM275, CBY2, OR9H1, SPMIP9, DRC5, DPEP2NB, PRRT1B, CIMAP1D, SMIM31, LHFPL7, ASB5, GPR37L1, TBX10, ZAN, TLR8, IL6, TACSTD2, C10orf67, ANXA10, AXDND1, CD48,
TBX3, C1QTNF1, KCNT1, OSTN, NDP, C7, EXOC3L1, MYOC, LECT2, OR2L8, CREB3L3, FAM43B, SLC36A2, CLEC4D, CPA5, SERINC4, CXCR5, DPRX, RNF112, GAL3ST2, ENDOU, NACA2, SLC25A52, SIGLEC15, C17orf107,
RORC, FRS3, PRRX1, ABCA13, EPO, GABRR3, ENTPD8, SLC17A6, CCDC78, GPR149, INSM1, GDPD4, TG, SLCO2B1, EGR2, PCDHA11, CATIP, BCL2A1, KLK15, P2RX2, PPP1R14D, IL19, LMOD2, APBB1IP, PXT1,
LAMP3, MNX1, DBH, LRRC31, RTN4RL1, ICAM4, LOXL4, AQP1, NLRP3, CD80, CLNK, ANGPTL6, PSMA8, AMPD1, FBXL8, LPO, HES2, SPAG8, GPAT2, KCNJ18, CSMD3, SLC6A11, VEZT, BBS12, EXOC8,
DCLK2, OR2A14, HHIPL1, HTR1B, TMEM278, C6orf118, SLC22A2, MYLK3, SERPINF2, RUFY4, COL8A1, EXO5, TRAM1L1, NDUFA1, MBD6, SLC4A10, OTX1, OTUB1, ELOVL7, CPM, TRPT1, TRIQK, SLC7A3, MLST8, H1-3,
SHPRH, HSPA12B, OR2H2, HTR7, TTC9, MSTO1, PDXDC1, KLHDC8A, UPK3A, WDR17, IGF1R, UBA52, BCKDK, HEY1, BOLA3, MBOAT4, PELI1, GMDS, CDK5RAP3, DIP2C, TPK1, DIAPH2, TRIOBP, LEMD3, ADAMTS5,
DMGDH, TRPS1, JAZF1, AK1, CNNM4, PPIC, DNAJC30, WRAP73, BTBD10, TMA7, ACTR6, ANKRD42, HSPA12A, LARP4B

Decreased expression (115):
HLA-DQB1, EFCAB5, DGCR6, FOXP2, ATP8B4, ZC3H11A, IFFO1, MON1A, PAQR9, SAPCD1, GPR87, CFAP73, DKK2, VWC2L, NELL1, TRPM1, LST1, PRAM1, CTF1, PLAAT4, BAIAP3, ACOX2, CORO1A, SPON2, HLA-DPA1,
S100G, AMBP, SPAAR, LBHD1, PIGZ, INHBE, FAM228A, GFRA3, TBX15, NHLH1, MMP28, CLCN1, CLIC5, HTR1E, CTSF, IFI35, PDCD1LG2, NOTCH4, RELT, CAGE1, PCDH19, SMPD3, LIF, BAHCC1, OR56A3,
PIH1D2, LMTK1, DUSP1, VSTM4, CLIC4, CDK1, MYSM1, PTGES3, P2RY12, ALS2CL, SMIM36, HHAT, SLC22A23, CDC42EP5, TNNI3K, CRYBB1, BCR, GPX4, MCF2, SBSPON, ITM2B, C15orf40, IDH2, RNF207, USE1,
COL2A1, PPP1CA, VAPA, SMARCB1, PPM1B, SMARCA4, LUC7L2, NUDT15, BCO2, SEMA3B, PAK1IP1, OCIAD2, TMEM258, RCN2, SMAD5, COX6B2, PRLR, FCSK, SMARCD3, TPST2, AIFM2, DUSP18, TRAPPC2, ARHGAP4, BLOC1S3,
DDX1, NGF, TMEM114, RND1, GAA, CPE, ZNF141, SLC39A10, ZBTB17, SART1, ZNF85, STAMBP, GLB1L3, LEPR, IGSF21
